CRCGN012_HEPG2_24H:H15
Homo sapiens, Harmonizome dataset Carcinogenome Chemical Perturbation Carcinogenicity Signatures

scopolamine hydrobromide tri-hydrate 10.0 um perturbation at 24 h in HEPG2 (Carcinogenome)

Set type: small molecule perturbation
Association: gene-small molecule perturbation associations by differential expression of gene following small molecule perturbation
Measurement: gene expression by L1000 assay

Increased expression (1000):
NOTCH1, HERC6, MSRA, MAMLD1, CLPX, P4HTM, INTS3, RPP38, ADRB2, NR1H2, ABCC5, E2F2, GNAI1, CCDC92, PLCB3, BZW2, STIMATE, GSTZ1, VAV3, PRR15L, EPHB2, SNAP25, ABHD6, STK10, PEX11A,
CYP2C19, PCDHB11, KIF5C, PTGS2, XPNPEP1, MTM1, CCL1, APBA1, KCNK1, ZFP91, CTNNA3, PRKCH, KCND1, IKBKE, JADE2, DLL3, TBXA2R, DHDDS, TSPO2, TIAM1, ONECUT2, SOX3, SLC10A1, SRD5A2, ZCWPW1,
SLC22A1, GPR31, LUZP4, CYP3A4, CRHBP, L1TD1, FAM76A, MAPKAPK5, CRB1, DRD5, ZIC4, UGT2B15, SHBG, NRXN1, WDR7, VRTN, CDKL2, CNTFR, BCAN, GNAL, CEND1, GRM4, CMKLR1, OR5I1, POM121L2,
CYP2C9, NR1I3, C8G, NTRK3, SLC66A3, FZD7, PKLR, RHOBTB2, MAP7, DRP2, GPER1, IFNA13, AQP6, CNGB3, ADCYAP1R1, CER1, SHC1, REEP2, ADH6, OR2C1, CRMP1, DNMT3L, NOSIP, H2BC12, MED31,
TNR, KCNAB3, SLC9A1, TMSB4Y, TMEM143, ART4, DPPA4, HTR1A, KLRC1, PRDM14, SPATA7, NFIX, CFAP74, FN3K, ABCG4, DNAAF3, SARM1, RUNDC3A, SPINT4, ARHGEF10L, PID1, KIF5A, GJB4, PRKCE, OTC,
INPP5J, THRA, CHST5, TTPA, TET3, NEURL1, RAB21, SMARCE1, ACADSB, IQSEC2, SYN1, TBX5, GRPR, TMA16, LGI2, NT5DC3, TBCEL, GJD2, SERPINA4, SLC52A1, LOC122526780, NAXE, VPS33A, CNGA1, CA7,
PIAS3, KCNA1, KISS1, TMPRSS15, OR2H1, RGSL1, PCDHGB5, PDE6D, CCL24, NOL10, GPR50, PZP, THG1L, TAC4, RUSC2, UBE2O, SNAP91, CHRM5, FOXD2, FBXO2, GPATCH3, DTNB, NCR1, MAPK10, SYNPO2,
TUB, CACNB4, OR52A1, CRY2, ELAVL4, CA5A, GPR132, ZMAT4, GPR3, TPSG1, PDYN, SLC13A4, GRIN2C, FANCC, B3GALT5, CETN1, APOBEC3F, EYA3, FOXP3, GPR52, FARP2, CDX1, MTNR1B, TNRC6B, H2AB2,
SLC17A2, SFRP5, NRG2, SLC37A4, HSD17B3, ADAM20, ATOH1, NPIPB6, KCNH4, ADRB3, KDM8, FGF23, SSX2, PHF14, CYP3A43, EYA1, TEX13B, AMBN, EFR3B, IL21, SLC5A7, WDR25, DCHS2, SGMS1, GLI2,
TRMO, CYP2W1, KCNG2, CHRNA6, HEYL, CHRNA10, DSCAM, PLEKHO2, CHRNE, CPNE2, TRPM6, CYP4F2, NMBR, REC8, AP3B2, HAO1, PSG11, TRIM10, SPATA6L, ATP7A, ANO1, SSX3, GFRA3, KRTAP5-3, SSTR1,
GHRH, ZC3H3, FRMD1, MYRIP, ODAD2, OR10H3, IFT74, SIRT3, CPLANE2, OR2F1, GNG13, FAT2, CUL9, ASIC1, LPA, GMEB1, ISG15, GCGR, TTI2, GPN2, STXBP5L, UPK2, MTSS1, CCDC30, ETV1,
TSHB, SPATA17, C8B, CEP41, RGS17, AOC2, ACKR2, COLEC10, RANBP17, AIRE, TEC, GEMIN7, DCC, AMELY, NLRP1, TAS2R4, ALPK1, GABRA3, MYCL, CHRM2, PDE7B, CYP2C8, PLD2, CD86, BICRA,
CD8A, OR10H2, FABP6, POMT2, UTF1, CD244, FLVCR2, PROP1, SPTBN5, RDH16, SYTL3, DNMBP, CST8, OXCT1, FKBP5, TTC22, IKZF1, GBA3, TAS2R13, NMNAT2, CAMK1D, TEX28, KCNC1, MRLN, MADCAM1,
SLC8A2, GSTA3, GNB3, CPNE6, HECTD4, PHLPP1, CCDC82, DNMT3A, CAMKMT, FAM246A, HOXA3, AARSD1, FOXN1, CBX2, GPR75, DOK1, GOLGA6B, AKAP5, RPA4, ZIC3, BTNL2, CDX4, PER1, PTGIR, CRHR2,
OR1E2, CELSR2, PCDHGA1, DGKB, FETUB, MAP3K20, MINDY3, TRNAU1AP, B4GALNT1, HIVEP3, KCNA10, SEMA7A, WDTC1, OR2S2, MASP2, EDN2, FGF14, SSX1, MPPED1, RDH8, CEP57, PRRG3, PRX, ENTPD3, RCVRN,
MARK3, KCNJ10, HPR, HLA-DOA, GYS2, ARR3, PLAA, ADAMTS7, DEFA6, GNG3, SLC14A2, PTGDR2, KCNJ6, SIRT6, TMEM212, TRIM62, LRRTM2, LOC107987479, ARL3, MCPH1, MAGEC3, GNAT2, ERMAP, SIGLEC15, AMBRA1,
OR3A1, CNNM2, GPR153, LUZP2, CHN1, CCDC25, ZNF516, UGT2B4, EP300, RUNDC3B, CCDC177, SPTLC3, SSTR3, HOXB8, MPO, DPP6, ACKR5, GUCY2C, ZNF197, OR1D2, ZNF132, RNF14, SLC38A12, F9, BAAT,
SCT, LRAT, DIPK2B, BBS9, GPR12, ST8SIA3, UST, UNC13A, KRI1, LOC128966622, PDCD1, CIBAR1, PCDHB1, PCYT1B, ADGRE1, MERTK, KCNJ9, CABP5, OR10H1, CD5L, PTPRN2, NEU3, GATA1, PGPEP1, HCN4,
PRH1-TAS2R14, PFKFB1, ITIH1, CHRNB4, ACSM5, DLGAP1, PCDHGA10, AMHR2, VSIG2, STEAP3, GUCA1ANB-GUCA1A, ZNF358, MPIG6B, ITIH4, HESX1, OR1A1, MAP3K19, KSR1, NANOS1, GDF5, SPIB, EHMT1, SNX24, G6PC1, TBX19,
LTBP1, PLA2G2F, ZBTB3, APOL5, BATF, MAN2B2, ADPRH, CAPN9, PLEKHA2, PCSK2, PCDHGA8, WBP1L, SYN3, ERN1, RXFP3, ZNF839, F13B, GTF2IRD2B, ATP6V1G2, CHRM4, TRPA1, ZNF124, PCDH11X, CROT, PIGZ,
DGKG, TNFRSF8, SOX21, SERPINA6, SSX4B, VPS53, KCND2, AMH, BMP8B, NXF2B, CATSPERZ, KLRC3, SP4, GJA8, SH3BP1, ANKS1B, MASP1, ZBTB25, ATP8B4, GFRA4, CNPY3, ZBTB39, CTXND1, CYSLTR2, PXDNL,
H2BC3, SLC24A4, SLC6A1, MRNIP, GABRQ, PODNL1, FLRT1, NANOG, C1QL1, CCL16, IL13, TANC2, P2RX1, MAPT, KCNB1, PADI3, OR7C2, BMP8A, ATP5IF1, MEPE, GHRHR, HIPK2, MAP3K12, ERCC5, ADAM30,
ZNF221, IKZF3, WRNIP1, BCL2L10, TAF12, FOXD3, PLA2G2E, ZC2HC1C, LHX3, LMAN1L, AURKC, GRIN2B, TLX1, CST2, STAB2, SPTB, DNAH6, PRKCG, APCS, CDK5R1, CT55, SETBP1, GLI1, IMPACT, PAX7,
LRRC3, OLFML2B, GDF2, GTF3C5, TUBA4B, CEACAM4, CRYBA4, GML, VRK1, TACC2, RCBTB1, GSTT4, THAP3, RFX2, WDR4, NPHP1, PHAF1, TRPV5, SEPHS1, SLITRK2, ZNF79, ADAM28, JAKMIP2, HOXC5, CD5,
PDE6G, COL13A1, SLC17A4, EPB41, IFNA6, IRF5, LOC102725023, CAMK2A, ADCY10, ARHGEF40, CYP2E1, NOX3, SH3TC2, DNAAF8, H2BC9, PMFBP1, CDH8, NPBWR2, KCNH1, ADAMTS12, IL9, KCNC3, ARHGEF9, CD80, GJA3,
PRTN3, ZNF208, GC, TREH, DLX6, SLC2A2, IL25, SGPP2, MTRF1, TUBA8, SLC38A4, S100G, ASB4, SIGLEC8, SOX15, CD4, NSD1, ENOX2, SOX13, KRT12, UCP3, TERF1, ASCL3, MACO1, TRPC7,
CDH10, BBS4, KHDC1L, ALPG, LAIR1, OCEL1, SLC18A1, HMGCL, SPMAP2, NDOR1, DEPDC5, HRH3, SLC16A8, COQ8B, SLC5A6, MEP1B, MUC2, GPR173, PTPRR, SIGLEC1, GRIA3, GRM1, BTK, SRY, FAM53B,
SHH, BSN, BICRAL, OPCML, TP73, CBLN1, MMP17, SLC36A1, TBX4, ENTHD1, GDAP1, IHH, CNTLN, CBY1, ZNF142, RAPGEFL1, CACNA1A, ADGRB1, GPR21, LINC02854, PPP1R17, CLBA1, ZNF235, HPS5, TAS2R8,
CDK5RAP2, ERCC4, NTSR1, IL12A, SPINK4, NGB, FGF20, KIAA0513, MAP3K10, PITPNM3, PCDHA2, IFNA21, TMPRSS5, CFHR5, AFM, MROH7, CNMD, DOC2B, LOC107985101, CBL, FOXH1, PLPPR1, POU3F3, OR1E1, S1PR2,
OR11A1, NPY4R2, HTR4, CLCA1, RPS6KA6, MATN1, LILRB5, KCNJ5, KRTAP1-3, PTPRN, SUV39H2, ADRA2B, DGKI, PORCN, MTNR1A, KLF15, LGALS14, NBAS, CCDC87, FGF4, DRD2, DUX4, NHLH1, C2CD3, ALX4,
PHF24, FUT5, IKZF2, FAM222B, PRAMEF10, DMD, BRS3, S100A5, KRTAP5-2, SSX5, BAHD1, HID1, HDAC11, CACNG3, MRPS18C, ONECUT1, SHC3, FOXA2, ADAM18, OR2W1, AIPL1, POU5F1, CRYGA, DEFA5, ADAM22,
GALNT8, GAD2, SLC6A9, GPR6, CTIF, FAM124B, TXNIP, PHF13, FAM120C, TAAR5, CD160, ENTREP1, PDE11A, OPN1SW, MXD4, KIAA0319L, POU4F2, IL9R, CNOT4, MOGAT1, PCDHB12, MELTF, PCDHB13, BSCL2, ATXN3L,
NKX2-8, CALCB, ANKRD34C, HAND1, CCL15, MLLT10, CST1, MAP4K2, DOT1L, SYBU, TSPAN5, ANGPTL3, TBL1Y, LCT, GDF3, EPB42, WNT7B, RIN1, TMEM8B, GPM6B, GAST, KHDRBS3, LEFTY2, PRM2, SDK2,
ITGA10, RNF38, PRPH2, SAXO6, NLGN4Y, GRIK5, ULBP2, IFNA7, H3-4, RIMBP2, RAX, PCDHGA3, PIBF1, KCNK12, PCDHA10, PCNX2, OR10C1, TMEM53, HS3ST3B1, GRIA4, MC5R, RASA4B, ADGRL3, AGBL2, SLC22A14,
SYNGR1, TAS2R3, GPLD1, RFX3, KIF25, FAXDC2, ZBTB7B, TOP3A, WNT3, PCDHA6, VIPR2, MMP24, OBSCN, PAX4, KCNQ2, NLRP3, NEUROD4, PARD6B, CCNP, ZNF639, ADAMTS2, NEK1, PEX12, F2RL2, SIGLEC9,
CAPN11, CCT6B, ARHGEF15, ZSCAN5A, ERN2, MCTP1, P3H3, SPACA9, ZNF34, CACNA2D2, NCOR2, TRAPPC9, IFIT1, FUCA1, PKDREJ, VCX3A, EVC, VCY1B, TGFB3, CLDN17, FAM204A, SPIN2A, SERPINA10, GABRB3, ZNF335,
CCKAR, OSBPL7, CDKL1, EFNA3, ECPAS, SAMD14, HAND2, GALK1, ACBD4, LIN28A, DNAJB5, NPAP1, CXCR5, CAMK1G, PIK3R5, PPP2R5B, SLC28A2, CFHR3, ACRV1, NUDT18, BBS7, MAGEB1, RPGR, CPT1A, TASL,
CACFD1, ABHD2, PDE12, PRDM4, CLDN14, OR7E24, KIF1A, KLC3, ARHGAP22, RUNX2, NPY2R, NTN1, ADM2, CASR, SIRT4, DAO, UTS2, SLC17A1, KCNMB4, SLC1A6, ZNF35, HTR3B, ADAM7, SLC16A2, GLP1R,
EIF4EBP2, IKZF4, FRMPD1, DCPH1, ACTL6B, CRYBG2, RTN1, AIG1, UFL1, AIFM2, LILRB1, GP6, CPEB3, MOGAT3, ATAD5, HMGCS2, POU2F1, BTBD8, ANGPT4, INO80D, SLC8A1, PTTG2, PRR3, MED25, TTYH1,
HSD11B1, SLC4A5, ADD3, MAPK7, SIRPG, EVX1, SCN5A, KIR3DL1, AVIL, TRPC3, INSL3, PPME1, PCDHGC3, ATAT1, PRSS16, PRR36, CDK5R2, SCN8A, ADGB, GPR68, TSNAXIP1, CDHR5, CCR8, LOC114841035, KCNA2

Decreased expression (642):
DNAJA3, GOLT1B, ITFG1, LDHD, POLR2I, ABL1, IARS2, CNDP2, SLC7A5, TRIB3, DNM1L, KDM3A, GDF15, HSD17B11, ITGAE, MRPS2, PECR, ZDHHC6, RPIA, PPP2R3C, TARBP1, CCNB1, PCCB, PLK1, ADI1,
AKR7A2, HMGCS1, MAPK13, FGFR4, CHMP4B, FDFT1, GNAS, KTN1, CCNB2, TLE1, PCNA, CRYZ, TES, RALB, LSM6, TCTN1, PSMD6, TMEM147, ZMIZ1, CASP7, PGM1, LOC124907782, RFC2, PEG10, ARID5B,
LSM3, DDX47, TRIM44, PSMD8, EEF1E1, ABCF3, EMC3, CD58, CAPN15, PDF, CCT4, AK6, KAT2A, PIEZO1, CEBPG, PUM3, MAGI1, IFRD2, ADAMTS5, TBCB, FSTL1, ZW10, PLEKHA5, YARS2, CHI3L2,
DHX30, SEC61G, RBM42, CHEK1, NXT2, SCAP, PTCD3, PPT1, EIF3CL, AKR1B1, EMX2, ZNF106, HRAS, CFI, ACSL3, CRY1, PSMA3, RAB5IF, LSM5, TMEM258, RYR1, CAPNS1, TBC1D4, TFRC, TRIM16,
FAR2, RRP9, CNIH1, HACD1, ZNF146, AGMAT, MTRR, COX6B1, LAMTOR5, CCDC59, MORC4, BCKDK, IMMT, THOC7, RALA, DONSON, POLR3E, POMP, POLR3K, LPGAT1, GNL3, TIMCC, NDUFS4, CCT5, NPR2,
RNF144A, SNRNP27, GOLGA8A, ZNF32, WDR12, NQO1, GRPEL1, RTRAF, EGF, BLMH, TOMM6, WTAP, ACY1, ATP5PO, GLDC, UBA2, KCTD15, QPCT, PCDHB16, COCH, IRAK1, NCAPG2, S100A9, PGAP6, BMP4,
NOX4, NPIPB5, MRPS17, TTK, NAE1, MRPS35, SNRPC, HSPE1, FOXM1, SLC25A36, PIGP, GALNT6, BTBD3, BCL7C, PSENEN, MAP4K4, MAPK1, PHB2, UQCRC1, TMEM115, FZD4, JPT2, CCL20, DEK, ICE1,
MANSC1, DGKD, LGALS1, PRKRIP1, MLST8, NUP62CL, IMP4, GABARAPL2, CD164, SYNE2, WDR82, BMAL2, CENPT, PLBD1, DENND5A, PRDX5, ASPM, MMP7, NOP10, KRT18, NDUFB3, SPCS1, EXD2, SYNM, TIMM10,
EXOSC8, EMP3, UQCRFS1, APRT, CBFB, EHF, NSA2, IFRD1, EMC6, SNRNP25, DLG1, MARCHF5, PLS3, REEP5, CMTM6, POP7, ZNF512B, SH3GLB1, KARS1, S100A10, RPP40, ZNF302, PLPP2, TCEAL4, PRP4K,
PI4KA, ADAMTS1, SNRPB2, VCAM1, SOBP, CERK, MDH1, RPP30, PSMD7, SOD2, YTHDC1, MTCH1, MOAP1, SNUPN, METTL9, TIMM10B, SRMS, TGOLN2, MTMR11, GHR, TRIP6, ZHX2, CCDC93, GOLGA8N, GMCL1,
DDX46, ARL6IP1, KCMF1, GPAA1, ITM2B, SUCLG2, BIK, PCNP, RAB23, CHCHD2, UQCR10, MSMO1, SLC4A2, NIP7, RPL29, SLC25A1, VBP1, WHR1, SOAT1, UTP18, RELB, DDTL, EIF3I, UBE2N, ELP5,
HOOK2, TOR1AIP1, GUSB, TPM4, NETO2, SLC7A11, IFNGR2, MRPS33, EIF1B, TIMP1, CCNG1, GTPBP8, OSMR, ERAL1, MMADHC, ZNF706, PCID2, RFK, SPDL1, S100A7, WASHC4, SCML1, PTS, SRP14, ZNF529,
PFAS, GTF2IRD1, CBX3, MTUS1, SNX3, SLC2A4RG, RCC1L, CMC2, UBP1, PRPF4, APEH, CTSA, SS18L2, SAE1, NUP58, THBS2, PRAME, TMEM214, SLC25A11, CCT7, OSBPL9, TAX1BP3, EIF3J, CXCL1, TAGLN2,
CYB5R3, ARPC5L, FHIT, CNN3, ACP6, CAND2, PEPD, ECHS1, NDC1, EPS8, YTHDF1, RNF220, CPVL, RBCK1, CIAO2B, ELOVL4, COQ9, MPHOSPH6, PKIG, NQO2, UCKL1, NBPF3, PTPRA, COPS5, PDZK1IP1,
GTF3A, ADSS2, PLCL1, URM1, SMPD4, LSM8, WWTR1, MCM4, EMC7, SLC47A1, LYRM4, TIMM22, SPARC, IARS1, CENPB, MTDH, IMPDH2, ACTR10, PSPC1, NDUFA9, VCPKMT, RNF167, IER5, TMEM265, NEK7,
CDCA3, DDRGK1, CAB39, ECT2, SPHK1, GALNT15, GLRB, TMEM126B, MSL1, MYOM1, TALDO1, XPO1, NDEL1, UQCRQ, LIME1, IDH3B, PHF10, FJX1, PDCD5, CARHSP1, SMIM10L1, PFDN1, TBC1D10B, FADS2, TMA7,
ETHE1, MPZL1, NELFB, PTGES3, LYSET, ADM, NFU1, SLC39A4, TNFAIP3, ARHGAP29, NXT1, NRN1, INSIG2, SOSTDC1, ALG8, UBE2E1, MFAP5, MED21, CLUH, CDKN2B, BANP, TFPI2, SARS2, SEC13, TEAD4,
ITIH5, LPAR6, UBE2L3, CCNE1, TMEM45A, B2M, ZFYVE16, AKR7A3, SREK1, ATIC, SHMT2, CP, CHKB, GCFC2, DUS1L, LANCL2, TP53RK, ARHGEF3, TRIP10, LOX, VANGL1, LMNB1, ENSA, ERGIC2, MAFF,
KIF14, ATP13A3, MRPL15, IST1, FMR1, DHCR24, LIN37, CX3CL1, PSRC1, YES1, RPS27L, BEX4, CYP51A1, GEMIN2, NDUFAF4, GOLGA7, PDCD6IP, HAUS7, LTF, POLR2E, TM9SF3, ATAD2, REPIN1, VKORC1, UNC50,
YIPF1, ATP5MC3, UBL4A, MKRN2, TAF11, H2AX, PLIN2, ARL8B, TGM2, NNMT, MRTO4, ETS1, NCKIPSD, STX16, NME6, VEGFB, HSPB8, UCHL3, FRMD4B, TPX2, MYL11, DHCR7, KLK11, UNG, CAMK2N1,
PRKRA, KLHDC3, TRPV2, ESYT1, PRKCD, LSM2, CDH6, GRAMD2B, ZNF263, TDRD7, SERF2, ZNF761, NUP210, CYP24A1, PRNP, BCL2L2, ZFAND1, LRPPRC, GPC3, PNO1, ARL2, IDI1, MAOB, SINHCAF, CANT1,
RANGAP1, GBE1, DDIT4, FABP3, CEBPB, DEXI, APH1A, DCTPP1, PNMA2, VPS4A, ITPKB, CDC42EP1, TCEAL9, PITPNB, SHCBP1, ATP5PF, PLAAT3, ALG5, QARS1, MB, ZC3H15, GALNT14, PPM1E, SGCE, CDC45,
CTDNEP1, TMED3, PLOD2, CAPZA2, CDKN3, ARMCX6, EIF3K, CALU, PRSS21, TOP2B, FCHSD2, DEFB1, CIAPIN1, CXCL8, EIF2D, UBA3, CXCL5, IDH1, KIF23, ARGLU1, NOP2, GNG5, BLVRA, TMEM123, DARS1,
CLN3, LY96, BPNT2, LRRC2, ZNF384, PILRB, TRADD, ARF1, PCGF1, SEC11A, OTUD3, PIP5K1A, GFPT1, SPAG4, CENPN, PSMA4, NDUFC1, PRKAA1, TAF7, COX7C, CDIPT, PDLIM4, IGFLR1, MCOLN3, DPAGT1,
DNM1, KIF2A, SMAGP, USP3, WDR76, ANKRD27, FBL, RBM5, TUFM, TPBG, SNAP29, TKT, MCFD2, NDUFS1, MYH10, CD53, MSH5, ATP6AP1, SNRPD3, NUDT15, AVEN, DENR, STMN1, SLC29A2, DENND4B,
DKK3, PABPC4, SLC6A8, GHITM, PLXNB2, SEMA3C, SMARCA1, SNRPB, POLR2G, AGAP1, FXYD2, PHKA1, CS, RPP25, MGLL, SRSF2, ZBTB10
